Organism: Homo sapiens
Source: Harmonizome dataset LINCS L1000 CMAP Chemical Perturbation Consensus Signatures
Set type: small molecule perturbation
Association: gene-small molecule associations by differential expression of gene following small molecule perturbation
Measurement: gene expression by L1000 assay

Increased expression (311):
PELP1, HNF4A, CD79B, OR10H1, YBX2, SPTB, BRMS1, MAN2B1, SEMA6B, S1PR4, SASH3, S100A5, KCNIP2, FANCA, NPR1, TCEAL4, B4GALT7, DLGAP4, POLL, HMHB1, TAGLN, XAB2, GYG1, MXRA7, GRK6,
LRP3, CDH22, MRPL2, SH3GL1, NADSYN1, NPY, APOA4, ADRA2C, ARPC4, RALY, BIK, AGAP2, KCNK10, VPS51, APC2, MIR124-1HG, MYT1L, GET1, IQSEC3, KCNQ1DN, KANK3, EGLN2, ZNF821, ARHGAP4, CSK,
CEND1, TP53TG5, MYBL2, VPREB1, TSSC4, ERI3, AKAP4, PKN1, ICOSLG, IGLL1, DYRK1B, CPTP, MAP1LC3C, CLSTN3, SNAP91, VAX2, LTK, PHF7, ZNF358, PRMT7, NNMT, P2RX3, RPH3A, SPIDR, NNAT,
PPAN, GLP1R, MAP4K2, NAA10, PKIG, ARID5A, MRPL4, RRAGD, RENBP, CTIF, NDRG3, PLCH2, MT1E, PINLYP, POU3F4, SYT5, WSB1, PTPRCAP, SF3A2, BIN1, HGH1, GRIN1, ETFB, VASH1, BCL2L1,
SSTR5, NKX2-8, CDH16, TBC1D10B, IRF3, ITPK1, SURF2, SPSB1, PRDM16, CEBPE, APOA1, AHDC1, MYH13, BIRC5, KCTD17, CACNG4, DAPK3, ACTL7B, EEF1AKMT2, GNL1, SPI1, SFXN3, LZTS3, HCFC1R1, FNDC4,
HOXA6, PARL, DNM1, SYP, POMT2, PRICKLE3, PCYT2, PTGDS, HACL2, OGDHL, ABCG4, GSDMD, TSNAX, CLIP3, IFNAR2, HUNK, STK11, BTN2A3P, PIP5K1C, ENTPD6, COLGALT1, MEGF6, EPO, MASP1, STMN2,
LMTK2, MYO15A, ACVR2A, TIMP2, ERAL1, USF2, GTF2F1, ACTL6B, MAZ, INO80B, VEGFB, FCHO1, GRM1, PLPPR3, PSMD13, NSG2, KIF1C, CBFA2T3, ERCC1, COX7A1, CLDN5, NCF1C, FPGS, PARD6A, POLD2,
CCL24, LIMD2, RWDD2B, SDHAF1, CORT, MMP17, FGF17, DMTN, FES, TNFSF14, RAB11B, RAB6B, SNCB, HTR6, HES2, NOP14-AS1, APOBEC3F, SHBG, BATF3, RASSF7, SAMD14, EHD1, PRKCI, CYP2W1, ACOT8,
ELAVL3, EXTL3, ADGRG3, GNA15, C1orf159, JPH3, ZNRF4, ADRA2B, CCDC9, PODXL2, S100G, CD72, MMP15, ECSIT, OXT, ATP1A3, IGF2BP2, PEX10, SYN1, GET3, INSRR, DUSP26, PPP3CB, NDUFB7, CELA3B,
RNF126P1, PRKCD, SLC12A4, MYH7B, SLC1A7, H2AC18, DKKL1, H6PD, FBXL15, TNNT3, TNFRSF4, MYL9, SH3BP2, CCDC106, HCK, MT1G, IL3RA, FKBP8, RBM42, SMG6, PITX3, HR, BCL7C, HTR5A, CARD9,
SLC16A8, CLDN9, GIT1, DDX54, DHX34, TERT, TUBA4A, MAP1S, GNAO1, TMSB4Y, SPATA2L, PTPN6, ASB6, RBM17, CLEC10A, MAPK8IP2, CLIP2, CNN2, ACTR1B, RNF25, MT1HL1, SLC26A1, ABHD14A, CHRNB2, F2,
CPNE1, ERCC2, BRD9, FIBP, INTS1, BCAT2, MXD3, CDK10, UROS, RIC8A, ZNF205, YWHAE, RIN1, PTGES2, TNP1, PPP2R1A, LAMC2, BORCS8, RARRES2, HOXC8, RNLS, LCN2, KLHL1, ARHGDIG, ALS2CL,
AGRN, IRF2BP1, ABCA7, MYBPC3, SLC35C1, SLC22A17, GHRHR, TAX1BP3, CYP26B1, POLR2H, ADGRB1

Decreased expression (233):
CDK2, POLR1HASP, AFF4, GNE, NUP205, ZNF227, KDM6A, DNAJA1, LINC00115, CAPN6, TCERG1, AP3B1, MAPK8, SPG21, PPWD1, AQR, ZSCAN32, ADCY7, SRP14, NFX1, KHDC4, DCTD, IARS1, PATJ, UFC1,
BNIP2, MERTK, LUC7L2, KNTC1, RBM5, SECISBP2, RSRC2, SF3B1, GOLGA6A, CFAP44, FBXL7, ZNF75D, SEC61B, TFG, EOLA2-DT, PNISR, RFC1, GJC1, ANKRD17, BTAF1, HNRNPA1, XPOT, SNX16, DAP3, GRB10,
TCF12, RAB9A, PEX1, FKBP11, USP6NL, ZBTB5, YAP1, BTRC, IQGAP1, CENPC, DDX46, CNPY2, ZNF638, ADGRG6, BTG1, PI4K2A, PIGG, ZNF10, HIVEP1, CCNT2, METTL3, SEC63, SEC23IP, MIA, TJP1,
SNX29P2, GPR37, UIMC1, FBXO38, RFX5, HSPA9, CHST11, SENP7, ZBTB35, LRIG2, TMEM144, DDX3X, HLA-DPA1, PIAS1, ATRX, ZBTB14, MS4A2, FRYL, ACAD8, SREK1, EMSY, NEK9, AHCYL2, RAB3GAP2, SLTM,
CTNNA1, JAK2, ZNF510, KIF24, NPHP1, ZC3H7A, ALKBH1, HTN1, CLIC4, DCTN4, THAP9-AS1, NFYA, RAPGEF2, TSPAN3, UPF3B, EDRF1, ZNF84, P2RY1, SPG11, ACSM3, EEF1A1, PDZD8, CANX, CLK4, GTF2A2,
UGGT2, DUSP14, PI15, UBE2A, BCLAF1, EPRS1, NKTR, ATXN7, SMC2, RPN2, ZNF235, SMO, EIF4H, ZC3H11A, PDE8A, SSH1, LRAT, ATM, WNK1, PIAS3, CEP152, AUH, RAB3GAP1, JCHAIN, PEX7,
ADAM28, TMX2, PELO, ZNF750, PDIA6, MAN2A1, MBD4, MELK, MTO1, QTRT2, ZBTB1, ZC3HAV1, TTC21B, TUSC3, RBBP6, HERC2P3, SCAF4, COBL, SLC25A5, USP29, DCT, RHOA, ZFAND5, TENT5A, KIF23,
NUDT13, ARHGAP32, MCM3AP, LRP12, SNX29, SPTBN5, ZNF215, POLR3E, UPF2, NACA, ARF4, TEX15, ZNF184, UBXN4, RNF14, OGT, RANBP2, PTP4A1, ZNF141, ZNF550, ZBTB33, IFNA14, RYR3, FNDC3A, MED17,
DUSP4, FKBP2, INTS14, CCNJ, BTF3, EIF5, ELP1, EIF6, CLIP1, HERPUD1, YWHAQ, TTC17, REPS1, DNAJB9, ETFDH, TFPI2, TRMT11, WDR33, KDM3B, ZNF207, GPX5, PGGT1B, ZNF41, BTG2-DT, RTCA,
NAP1L2, TRIP11, N4BP2L2, ZNF532, PMEL, ZNF208, SRSF1, TCP1

Gene list: BRD-K42333498
